Organism: Homo sapiens
Source: Harmonizome dataset LINCS L1000 CMAP Signatures of Differentially Expressed Genes for Small Molecules
Set type: small molecule perturbation
Association: gene-small molecule associations by differential expression of gene following small molecule perturbation
Measurement: gene expression by L1000 assay

Increased expression (38):
- 1060P11.3
- CD99 (CD99 molecule (Xg blood group))
- COX7A1 (cytochrome c oxidase subunit 7A1)
- CPNE3 (copine 3)
- CSRP2 (cysteine and glycine rich protein 2)
- EFNB2 (ephrin B2)
- ELF1 (E74 like ETS transcription factor 1)
- ENC1 (ectodermal-neural cortex 1)
- GAS7 (growth arrest specific 7)
- H1-0 (H1.0 linker histone)
- H1-2 (H1.2 linker histone, cluster member)
- H2AC25 (H2A clustered histone 25)
- H2BC12 (H2B clustered histone 12)
- H2BC12L (H2B clustered histone 12 like)
- HEY1 (hes related family bHLH transcription factor with YRPW motif 1)
- HLA-DQA1 (major histocompatibility complex, class II, DQ alpha 1)
- HLA-DQB1 (major histocompatibility complex, class II, DQ beta 1)
- IQGAP2 (IQ motif containing GTPase activating protein 2)
- MCOLN1 (mucolipin TRP cation channel 1)
- NDUFAF3 (NADH:ubiquinone oxidoreductase complex assembly factor 3)
- PECAM1 (platelet and endothelial cell adhesion molecule 1)
- PIK3R1 (phosphoinositide-3-kinase regulatory subunit 1)
- PIN1 (peptidylprolyl cis/trans isomerase, NIMA-interacting 1)
- PRKCQ (protein kinase C theta)
- QPCT (glutaminyl-peptide cyclotransferase)
- RAB15 (RAB15, member RAS oncogene family)
- RRAGD (Ras related GTP binding D)
- SLC16A6 (solute carrier family 16 member 6)
- SLC47A1 (solute carrier family 47 member 1)
- SOX9 (SRY-box transcription factor 9)
- SPARCL1 (SPARC like 1)
- STAP2 (signal transducing adaptor family member 2)
- STAT5B (signal transducer and activator of transcription 5B)
- STXBP6 (syntaxin binding protein 6)
- TIMP3 (TIMP metallopeptidase inhibitor 3)
- TMSB15A (thymosin beta 15A)
- TTC3 (tetratricopeptide repeat domain 3)
- VWF (von Willebrand factor)

Decreased expression (40):
- RGS2 (regulator of G protein signaling 2)
- GOLGA8A (golgin A8 family member A)
- HBB (hemoglobin subunit beta)
- SRGN (serglycin)
- MFAP5 (microfibril associated protein 5)
- ALCAM (activated leukocyte cell adhesion molecule)
- MELK (maternal embryonic leucine zipper kinase)
- IGHM (immunoglobulin heavy constant mu)
- LAPTM4B (lysosomal protein transmembrane 4 beta)
- TNC (tenascin C)
- CX3CR1 (C-X3-C motif chemokine receptor 1)
- AKR1B10 (aldo-keto reductase family 1 member B10)
- MT1E (metallothionein 1E)
- PCLAF (PCNA clamp associated factor)
- ZWINT (ZW10 interacting kinetochore protein)
- TM4SF1 (transmembrane 4 L six family member 1)
- CALD1 (caldesmon 1)
- CXCL8 (C-X-C motif chemokine ligand 8)
- RRM2 (ribonucleotide reductase regulatory subunit M2)
- GCH1 (GTP cyclohydrolase 1)
- IFI16 (interferon gamma inducible protein 16)
- TUSC3 (tumor suppressor candidate 3)
- DHCR24 (24-dehydrocholesterol reductase)
- AKAP7 (A-kinase anchoring protein 7)
- VGLL4 (vestigial like family member 4)
- LY96 (lymphocyte antigen 96)
- GOLGA8B (golgin A8 family member B)
- ADGRG6 (adhesion G protein-coupled receptor G6)
- DUSP5 (dual specificity phosphatase 5)
- EXT1 (exostosin glycosyltransferase 1)
- SFRP4 (secreted frizzled related protein 4)
- MARCKS (myristoylated alanine rich protein kinase C substrate)
- SOX11 (SRY-box transcription factor 11)
- FOSL1 (FOS like 1, AP-1 transcription factor subunit)
- CXCL2 (C-X-C motif chemokine ligand 2)
- DPYSL3 (dihydropyrimidinase like 3)
- NNMT (nicotinamide N-methyltransferase)
- IGF2BP3 (insulin like growth factor 2 mRNA binding protein 3)
- DST (dystonin)
- KRT19 (keratin 19)

Gene list: BRD-K64857848_XMD-885_HCC515_24_h_1.11_um
